# 5-Fluorouracil_SNU-423

Organism: Homo sapiens
Source: Harmonizome dataset Tahoe Therapeutics Tahoe 100M Perturbation Atlas
Set type: drug perturbation
Association: gene-drug perturbation associations by differential expression of gene following drug perturbation
Measurement: gene expression by RNA-seq

5-Fluorouracil perturbation in SNU-423 cell line (Tahoe Therapeutics)

Increased expression (100):
KCNMA1, AKAP12, GBE1, FNIP1, LRRFIP1, JMJD1C, NAV2, GRIN2A, FRMPD4, NAMPT, ZMYND8, HERC4, ZCCHC7, DLG1, NDRG1, ATXN1, PDE10A, GOLGA4, AGAP1, KDM2A, MAGI2, TRIO, ADM, PRELID2, DST,
YEATS2, STC1, AFF3, AKAP9, TANC2, PHF21A, TNS3, IGFN1, HDAC9, AKT3, ANKIB1, CDK19, RAI14, RB1CC1, PLIN2, MMP12, DOCK5, FMNL2, ARFGEF3, PHF3, PPARD, ESYT2, RND3, ANKRD12, BACE2,
LRRC7, CD44, COPB1, EGFR, COL8A1, RBMS3, PCBP3, DSCAM, SDK1, ABCA1, FLNB, SLC41A2, TMEM14B, ASAP1, P4HA1, CD109, ZFP36L1, RAD51B, ANKHD1, ERRFI1, EXOC4, USP47, NGLY1, MYO9A, PRKRIP1,
FNDC3B, CERT1, TMEM132D, MBNL2, VEGFA, CCBE1, ENO2, FAM114A1, COPA, CREBRF, KDM4C, CSNK1A1, SBF2, TTC3, SEPTIN9, ZNF638, TIMP2, AP3B1, ENO1, SLC39A11, P4HB, ARHGEF3, HIVEP2, PTEN, AKAP13

Decreased expression (100):
- GAPDH (glyceraldehyde-3-phosphate dehydrogenase)
- FN1 (fibronectin 1)
- BICC1 (BicC family RNA binding protein 1)
- DCBLD2 (discoidin, CUB and LCCL domain containing 2)
- FTH1 (ferritin heavy chain 1)
- VCL (vinculin)
- TMSB10 (thymosin beta 10)
- GLIS3 (GLIS family zinc finger 3)
- MARCKS (myristoylated alanine rich protein kinase C substrate)
- RPS6 (ribosomal protein S6)
- RPL23 (ribosomal protein L23)
- HLA-B (major histocompatibility complex, class I, B)
- LOC112694756 (uncharaterized LOC112694756)
- IQCJ-SCHIP1 (IQCJ-SCHIP1 readthrough)
- THBS1 (thrombospondin 1)
- FTL (ferritin light chain)
- VIM (vimentin)
- EXT1 (exostosin glycosyltransferase 1)
- ITGB1 (integrin subunit beta 1)
- RPS4X (ribosomal protein S4 X-linked)
- RPL19 (ribosomal protein L19)
- ERO1A (endoplasmic reticulum oxidoreductase 1 alpha)
- WTAP (WT1 associated protein)
- ANXA2 (annexin A2)
- RPLP1 (ribosomal protein lateral stalk subunit P1)
- IER3 (immediate early response 3)
- ZSWIM6 (zinc finger SWIM-type containing 6)
- QKI (QKI, KH domain containing RNA binding)
- FLNA (filamin A)
- RPS24 (ribosomal protein S24)
- ATP2B1 (ATPase plasma membrane Ca2+ transporting 1)
- RPS12 (ribosomal protein S12)
- SMAD3 (SMAD family member 3)
- B2M (beta-2-microglobulin)
- RACK1 (receptor for activated C kinase 1)
- RIGI (RNA sensor RIG-I)
- RPS8 (ribosomal protein S8)
- ICAM1 (intercellular adhesion molecule 1)
- YBX1 (Y-box binding protein 1)
- RPS19 (ribosomal protein S19)
- RPL5 (ribosomal protein L5)
- RPL36 (ribosomal protein L36)
- SOD2 (superoxide dismutase 2)
- PALLD (palladin, cytoskeletal associated protein)
- HLA-C (major histocompatibility complex, class I, C)
- EEF1G (eukaryotic translation elongation factor 1 gamma)
- COL6A3 (collagen type VI alpha 3 chain)
- RPL36A (ribosomal protein L36a)
- RPLP0 (ribosomal protein lateral stalk subunit P0)
- RPS2 (ribosomal protein S2)
- FRMD4A (FERM domain containing 4A)
- THBS2 (thrombospondin 2)
- ACTG1 (actin gamma 1)
- NABP1 (nucleic acid binding protein 1)
- RPL32 (ribosomal protein L32)
- KYNU (kynureninase)
- ANKRD1 (ankyrin repeat domain 1)
- CRY1 (cryptochrome circadian regulator 1)
- TUBB (tubulin beta class I)
- CDK17 (cyclin dependent kinase 17)
- NEDD4L (NEDD4 like E3 ubiquitin protein ligase)
- ZFAND3 (zinc finger AN1-type containing 3)
- NAP1L1 (nucleosome assembly protein 1 like 1)
- RPL12 (ribosomal protein L12)
- GNAS (GNAS complex locus)
- TNNC1 (troponin C1, slow skeletal and cardiac type)
- TPM1 (tropomyosin 1)
- NCOA7 (nuclear receptor coactivator 7)
- GLIPR1 (GLI pathogenesis related 1)
- STAT1 (signal transducer and activator of transcription 1)
- TGFBI (transforming growth factor beta induced)
- S100A9 (S100 calcium binding protein A9)
- HIF1A (hypoxia inducible factor 1 subunit alpha)
- RPL26 (ribosomal protein L26)
- ACTN1 (actinin alpha 1)
- RTN4 (reticulon 4)
- RPL38 (ribosomal protein L38)
- GOPC (golgi associated PDZ and coiled-coil motif containing)
- POTEF (POTE ankyrin domain family member F)
- ANKS1B (ankyrin repeat and sterile alpha motif domain containing 1B)
- SLC25A5 (solute carrier family 25 member 5)
- RPL35 (ribosomal protein L35)
- ENAH (ENAH actin regulator)
- PHLDB2 (pleckstrin homology like domain family B member 2)
- RNF213 (ring finger protein 213)
- TXNRD1 (thioredoxin reductase 1)
- IFI6 (interferon alpha inducible protein 6)
- ITGA3 (integrin subunit alpha 3)
- NFKBIZ (NFKB inhibitor zeta)
- IFITM3 (interferon induced transmembrane protein 3)
- TRIM22 (tripartite motif containing 22)
- CORO1C (coronin 1C)
- MT2A (metallothionein 2A)
- RPLP2 (ribosomal protein lateral stalk subunit P2)
- MKI67 (marker of proliferation Ki-67)
- DCBLD1 (discoidin, CUB and LCCL domain containing 1)
- SH3RF2 (SH3 domain containing ring finger 2)
- DHX15 (DEAH-box helicase 15)
- HNRNPA2B1 (heterogeneous nuclear ribonucleoprotein A2/B1)
- SRGN (serglycin)
